# Physiologic Srsf2 P95H Competitive GSE99852 1

Organism: Mus musculus
Source: Enrichr library RNAseq Automatic GEO Signatures Mouse
Set type: genes differentially expressed between conditions of a GEO RNA-seq study

Up-regulated or higher (250):
1700064H15Rik, 2200002D01Rik, 2610005L07Rik, Adam11, Aldh7a1, Aldoc, Aoc1, Apbb2, Arhgef9, Armc3, Arrdc4, Art4, Asb13, B3gnt4, BC067074, Bcl2a1b, Bcl2l11, C1qtnf7, Calml4, Camk1, Cbr3, Ccdc28a, Ccrl2, Ccser1, Cd200,
Cd276, Cd4, Cdk2ap1rt, Cdkn1a, Cfap100, Cfap119, Chrm3, Chrnb1, Ckb, Clic5, Clip3, Clip4, Cmya5, Colec12, Copz2, Cox6a2, Crb2, Ctla2b, Ctnnd2, Ctsf, Ctsh, Ctsw, Cyp2d22, Dlg5, Dlk1,
Dnah1, Dnah2, Dnajb1, Dusp10, Dusp4, Dusp5, Dusp8, Efemp2, Efna4, Ell3, Enho, Epb41l3, Epb41l4b, Ephb4, Eps8l2, Eya2, F11r, Fam89a, Fgf11, Fitm1, Fkbp1b, Fscn1, Fsd2, FUT10, Gimap4,
Gimap6, Gimap7, Gipc3, Gm11969, Gm15711, Gm16061, Gm16166, Gm17937, Gm17971, Gm18537, Gm21748, Gm21769, GM21860, Gm44503, Gm5111, Gm6081, Gm6902, Gm7645, Gnat2, Gpr162, Gprasp2, H2-K2, H2-Ob, H2-T10, H2bc26,
H2bc27, Herpud1, Hid1, Hopx, Htra4, Igf1, Igkv14-126, Igsf9, Il1r1, Il1r2, Ildr1, Irf1, Itga3, Itgax, Itm2a, Jag2, Kbtbd7, Kcnd1, Klk8, Klrd1, Krt18, Lamb2, Lax1, Lck, Ldlrad4,
Lhcgr, Lif, Lix1l, Lpp, Maff, Maged1, Maml2, Map3k8, Mapk11, Marveld2, Mb21d2, Mid1-ps1, Mmp15, Mmp23, Morn1, Mroh5, Msrb3, Mybpc3, Myh14, Myo5c, Nab2, Nkx2-3, Nnt, Nr4a1, Nr4a2,
Nr4a3, Nradd, Nxpe3, Obsl1, Ocln, Orm3, P2ry10b, Pabpc4l, Patj, Pdcd1lg2, Pdgfd, Pdzk1ip1, Phf13, Phf24, Pkp3, Plk2, Plxnb1, Pmepa1, Pmvk, Pnck, Pnma1, Postn, Pou6f1, Prdm16, Prmt2,
Procr, Ptk7, Pygm, Rab30, Rab40b, Rab6b, Rad9b, Rag1, Rasal1, Rasd1, Rasgef1b, Rbks, Rbp1, Rgl1, Rnase2a, Rnf180, Robo4, RP23-313J14.7, RP23-325D10.3, RP23-92D22.3, Rpl9-ps6, Rps4l, Rrad, S100a4, Scn1b,
Scube3, Serpinf1, Sfrp1, Sfxn3, Sgsm1, Sh3yl1, Sla2, Slc27a6, Slc30a10, Slc31a2, Slc9a9, Socs3, Spaca6, Spred3, Sstr2, St8sia6, Stum, Sv2c, Svopl, Tbc1d30, Tcf7, Thbs2, Tmc3, Tmem102, Tnfrsf13c,
Tnfsf9, Tpbg, Traf1, Trbc1, Trcg1, Trib3, Trim30c, Tsc22d1, Tssk1, Tubb4a, Tubb6, Txnip, Uchl1, Unc45b, Upp1, Vash2, Wdr86, Wtip, Zc2hc1c, Zfand2a, Zfp503, Zfp512, Zfp980, Zkscan7, Zscan18

Down-regulated or lower (250):
Anapc15, Tcf20, Dglucy, Aff2, Cacna1e, Igkv1-117, Aplp2, Gpc4, Kcnq3, Ybx3, Afg3l2, Spmip4, Fbxo27, Rap1gap, Polr1g, Stub1, Pagr1a, Igkv12-44, Gm28308, Mreg, Spsb1, Larp1b, Cdc37, Upk3bl, Vcan,
Cacna1h, Tln2, Ighv1-9, Hspb8, Ccdc78, Sdad1, Gpr26, Gm1604a, Grb7, Tgfb2, Pram1, Ighg2c, RP23-179K7.3, Nefh, Gja1, Ighv5-17, Eda2r, Casq1, Pctp, Pcdhgc3, Gm2163, Gclm, Ccdc116, Gm20491, Slc3a1,
G6pc3, Ptprt, Gm8250, GM45233, Tjp1, Grin2a, Gm2178, Tigd4, Zfp462, Tfpi2, Ugt1a2, A730015C16Rik, Cryab, Igkv6-15, Pym1, Selp, H3c14, Cyp2e1, Cdkl2, Col1a2, Spata31f1d, Abcb4, Klf9, Gm45234, Mgl2,
Apoe, Rpl17-ps8, Dqx1, Rnf128, Ascl2, Flt1, Gm26620, Ugt8a, Golga2, Stc2, Ackr4, Kcnip3, Lrmda, Dab2, Scamp5, Pdlim1, Sertm2, Dhx29, F5, Dclre1a, Igkv14-111, Abcf1, Hmga2, Tspan17, Pcdhb17,
Fxyd4, Mt1, Nol9, Adam33, Mylk3, Gadd45gip1, Otog, Mylpf, Satb2, Fgfbp3, Txnl4a, Prelid3a, Tmem215, 1700007E05Rik, Muc5b, Cela1, Smad9, Cyyr1, G0s2, Nhp2, Ndufa10, Lrig3, Yars2, Ccdc124, Anxa9,
Kif21a, Rps27a-ps3, Ino80b, Lbhd1, Mettl1, Srrm1, Ifitm7, Igkv10-96, Pcolce2, Mrc1, Asap1, Grb14, Cpsf4l, Gm13666, Chd7, Filip1, Gm43191, Spire1, Rps19-ps6, Igkv6-17, Pate9, Ak4, H1f6, Actr3b, Grb10,
Mapk8ip3, Gm13864, Pabpc4, Klf5, Ptgr3, Nav2, C4b, Gm29848, Zdhhc2, Spocd1, Spx, Lmcd1, Gp1ba, Fhit, Cc2d2a, Nrp2, Jchain, Prom1, Tshr, Gm20474, Tars3, Pcbp3, Iglv1, Ighv1-72, Abcf2,
Pitrm1, Cgnl1, Fsaf1, Qprt, Mt2, Me3, Insyn2a, Ighg1, Ccdc14, Nabp2, Hr, Rrs1, Igha, Col11a2, Dpp7, Enpep, Gm16585, Gm12889, Mc2r, Oas1g, Ighv1-18, Gm11839, Mthfd1, Jag1, Gm10988,
Reep6, Igkc, Gm15454, Pcdh7, Sfrp4, Ighv1-55, Naf1, Gm15501, Sult2a8, Zfp941, Gm14441, Ncam1, Rsph3a, Igkv6-23, Mlph, Ces1d, Nrg1, Tnrc6a, Cd40, Psrc1, Ighv8-8, Miga1, Gm13590, Pou3f2, Vcp-rs,
Larp1, Igkv5-43, Chac1, Epdr1, Pcyox1l, Myh10, Sf3b5, Gm16531, Bco1, Gm17813, Ighv1-64, Ankrd29, Wbp11, Gm7890, Trbv13-2, Igkv16-104, Hoxb2, Cerkl, Dach2, Vmn2r55, Ccl6, Usp50, Six1, Gucy2f, Dgki

Study: GSE99852
